Organism: Homo sapiens
Source: Enrichr library Drug Perturbations from GEO 2014
Set type: genes differentially expressed after treatment with a drug or compound
Resource: http://www.ncbi.nlm.nih.gov/geo/

Up-regulated or higher (579):
CLIC4, SGCG, TPBG, SLC25A36, DCUN1D3, SRSF7, UGCG, GEMIN2, STC1, NCAPD3, MCAM, PLCG2, NBN, HSPB8, CYP4B1, CLSTN2, TPM4, TACC3, CAP2, TCOF1, PLEKHA6, NXPH3, NUP37, GNAS, AUNIP,
PPIF, BZW2, PIP4K2A, MTMR2, ERCC6L, PCDHB8, EXO1, STK17B, RBBP8, IRX5, RSRC1, MKI67, CHEK2, KIF15, H2BC5, TROAP, SRSF6, RPP25, ORC1, AGFG1, RARA, ZNF26, RBM44, FANCG, PANK2,
KYNU, SON, TMPRSS3, NOC3L, ABCD3, MGP, THAP9-AS1, GGA2, LOC81691, APOBEC3B, KIF14, PIP5K1A, CHEK1, THSD1, HELLS, MGLL, KIF11, SIRAL2, SMC2, NEMP1, EFHD1, ERLIN1, MCM4, PKMYT1, BRCA2,
HSPA4L, KMT2A, SIDT1, LGALS1, CSTA, CDC42EP2, CDC7, CALHM2, RAD54B, RNFT1, PAGR1, PPAT, MAD2L1, COA7, DCAF10, EXOSC2, H2BC9, SLC27A6, TOP2A, EIF5B, SLC1A4, KRIT1, CDH1, ASF1A, ZNF609,
MCM10, DKC1, P2RY6, NUDT21, TNPO2, GART, RACGAP1, ROR2, CRLF3, KIAA0040, CEP57, DDAH1, NR5A2, PLAUR, AGTR1, GIT2, MYBL1, JAK2, PRLR, PCBP2, DISP2, ARL4A, SRPK2, LOC552889, ABCG2,
ESPL1, H3C2, DLEU2L, IGF1R, SLC1A1, POLE2, ARMC7, SGK3, EZH2, SMARCC1, DDX24, SGCE, DLG1, EFNB2, DST, CEP55, NFIC, SIKE1, MGAT4A, ADIPOR2, IGFBP4, HNRNPH3, MOCOS, SRRM2, FHL1,
CENPA, HSPA2, NMRK1, TEAD4, PNP, MLLT10, PIR, SLC39A6, CASP8AP2, HP1BP3, PDLIM2, AFG2B, DDX17, POLD1, TOP1, ISOC1, MCM7, H2AX, MRPL39, GEM, ESR1, ELOVL6, UBN1, NCAM2, TMPO,
BPTF, MAP7D3, PLAC1, CADM1, BLVRB, GATA3, H3C4, TTK, PPP1R3C, LARP4B, TIGAR, PNN, PRC1, H3C10, SMC3, MYO6, FTO, UST, SSB, FLNB, TM4SF1, ZNF271P, ELOA, ALAS2, UNG,
H2BC11, OGFRL1, HMGCR, CSE1L, MRPS12, DTNA, ZBTB24, DLEU2, GCFC2, UBE2S, FCF1, ATF2, PDE4DIP, LMNB1, EIF4A1, RAD21, CEP43, ATAD2, ODR4, TGFA, PDZD2, UBE2C, ACOX2, ARHGAP32, KIF18B,
SAR1A, CCND1, CDC45, H2BC10, H2BC7, SOX3, C1GALT1, PAICS, PHF20, ANXA9, MTERF3, ACTMAP, MSX2, PEG10, MAPT, TYMS, SPDL1, NRCAM, KIF18A, DCPH1, HCG_1644884, RNF24, KIF2C, ATRX, BCL2,
ANKRD11, CAPG, MCUB, TPX2, PTP4A1, NCAPG, LDLR, RAB31, RAB27A, CIT, LRRFIP2, HMGB2, TRIM65, SRBD1, CDC25C, FXN, PSRC1, MCM2, TNNT1, RGS16, TOE1, MUTYH, DHFR, GPD2, USO1,
BLM, NDUFAF4, MAP2K6, KIF20A, FAM234B, EIF1AX, MIS18A, TMEM51, H2BC12, BLTP2, DNAJC17, GNA13, H2BC6, CENPI, SKP2, NPRL3, TNIK, NR3C1, NUP98, KCTD9, CCNE2, CHN1, TPD52L1, FIRRM, CDKN3,
MEGF9, RFC5, ZWILCH, CDCA3, ATF5, TMT1A, FUS, PDSS1, NFYA, MYOF, TAF9B, YAP1, KCNN4, ATF7IP, PMAIP1, H4C3, CDCA8, SLC22A5, MAK16, AURKB, CDC6, BAG3, PGCKA1, SERPINA3, FKBP4,
DDB2, USP1, KLHL7, ZNF443, CENPN, PPIG, GABPB2, RMND5A, SPCS3, TRA2B, MED17, FEN1, RBM28, AMIGO2, NBPF10, WASHC4, C21orf91, LINC01587, OIP5, JAM2, LUC7L3, DONSON, OGT, CRABP1, UTP20,
AP3D1, ADAM2, ABLIM1, ILF3, NUDT1, ASF1B, IL27RA, ACACB, EFCAB14, S100A7, GALC, PRIM1, MTMR11, CENPE, CDC42BPA, NDC80, BIRC5, ANP32E, PWP1, TBC1D9, ASPM, TDG, LIG3, ABCA12, CHAF1A,
MCUR1, SERPINA5, MLEC, BUB1, NUSAP1, THOC6, UBE2O, SULT1A4, DUT, FAS, MELK, IVD, PITPNC1, SMAGP, CA12, SART3, GREB1, SOX9, SRR, PEX11A, GIN1, SHMT1, RLN2, CPB1, PCYOX1L,
ESF1, TIAM1, NMU, PRPF4, NUP50, SERTAD4, TK1, AK3L1, BAZ1B, HSDL2, HNMT, BORA, CHD4, ZNF654, CDR2, FN1, H4C8, ELOVL2, PMS2, P2RY2, DCAF16, RAD51, HSD17B8, NIT1, SEMA4C,
AMFR, NPY5R, EPR1, DNMT3B, ANKRD36B, BMPR2, CCNB2, CBX5, PRKAR2B, DLC1, CDK2, GPX3, TBCCD1, ORC6, SEC63, HJURP, RECQL5, CDC42EP4, CLPB, ITCH, CCNA2, PCNA, ISG20, TBL1X, DESI2,
MMACHC, NUPR1, SENP5, NFATC2IP, GINS4, OSGIN1, NAA15, LSM6, NRF1, ALDH3B2, IFRD2, DEPDC1, FOS, GINS3, SNRPA1, POLQ, KIF4A, CALML4, CDC25B, GTF2I, IGSF1, MSH5, NEK3, CDC50A, PLK1,
RAD51AP1, FCMR, ITPK1, RAB8B, DARS2, FABP5, TUBB6, SNX10, GINS1, H2BC12L, CDKN1B, NUP107, PBK, PCP4, KITLG, RBM25, SMS, ACSS3, NAB2, COIL, CBFB, PRRC2C, NSD2, CDC20, RMND1,
OLFM1, PSMG1, FKBP11, PRPSAP2, GPR19, MED28, PTTG1, GTSE1, TFAP2C, FGFR4, AOX1, PPP2R1B, PDE1C, MDM2, TCAF1, PRR11, PIMREG, ITGB5, SYNCRIP, CCDC15, PLCH1, MAT2A, ZNF713, ANXA6, DSCAM,
UCHL5, DYRK4, RAD54L, FAM3C, SPC25, CENPS, HNRNPH1, DAXX, CELSR2, GALNT6, MSRB2, DTL, DSCC1, XPO7, UCK2, TIMM8A, FANCI, SIAH2, AP1AR, ASS1, ARHGEF2, HDDC2, DNMBP, TIPIN, ADD3,
SLC7A2, EIF4G1, PDLIM3, FASTKD1, MYBL2, EPRS1, CKS2, CYP26A1, RPRD1A, PPP1R10, XRCC4, ABAT, MAPKAPK3, HMMR, RNASEH2A, EPS15L1, TAF5, EFEMP1, RFC3, HMGCS1, CDK1, CCNB1, SPAG5, PGR, MSH2,
CKS1B, TRIP13, MREG, RAB11FIP3

Down-regulated or lower (506):
KRT23, PBX3, NCOA1, ABLIM1, CD44, LRP2BP, TCAG7.1314, AR, SIRPB2, FBP1, PXDN, CACNG4, GPC4, HBA2, LCN2, SOX2, TMEM231, CXCL8, RHOBTB3, CPE, LOC728855, SMAD3, CFAP410, TASOR, SPTBN2,
COL4A5, KLK12, KIAA0319L, CAST, ABHD14B, MIPEP, B9D2, GOLM1, DRAM1, TSPAN3, TMEM62, SPAG1, MLXIP, RUNX1, TSNAXIP1, LIMK2, UGDH, GSAP, CEACAM5, ERBB3, EFHC1, MFAP3L, ENSA, TFAP2B, FZD5,
LMO4, FRAT2, LMO3, RAB40B, SEL1L3, NOTCH2, MSMB, HBA1, INHBB, IRF9, PHKA1, AKR1C2, PTPRG, TBC1D9B, TRAK1, DAAM1, RAB26, ELAPOR1, TBC1D8, MAGED2, ADGRG1, S100A2, ELF5, CDK19, LAMC1,
BCL6, GP2, FMO5, FGD6, ASB13, ORAI2, BCL2L1, DUSP4, PRKCH, YPEL5, TRAM2, KLF7, MMP24, SH3BGRL, FOXJ1, TMEM135, PIGB, ANKRD28, LARP4, DDR1, BBOF1, PLPP1, ZHX3, ABHD2, COCH,
QKI, SPEF1, STEAP1, MXD4, DHRS3, ELOVL5, ZNF25, SLC6A14, MXRA7, LOC100506190, ERBB4, TIA1, UGT2B28, RHOBTB2, GSN, BCAS1, ABCC3, ADM, CLSTN1, ATP2A3, NUAK1, CASQ2, GALNT12, PRPS1, LARGE1,
KIF13B, SEC14L1, SERPINA1, CTDSPL, KLK11, PLXNB1, VAV3, UROS, PINK1, ATP6V0E2, GRB14, PKIA, CLGN, PDZK1, GPNMB, IGFBP5, ALB, MDK, ORAI3, RBP1, MICAL2, KRT15, PLPP2, SPTSSA, MYLK,
HLA-E, CBFA2T3, ALDH1A3, ST3GAL5, IL23R, HLA-DQB1, KLK13, RABEP2, ASAH1, TNS3, AGRN, SULF1, KLHL2, PCSK1N, FHL2, KDELR2, UGT2B15, SLC29A3, SMYD3, FAXDC2, LOXL1, ELF3, RHOQ, CAV1, EHD3,
BHLHE41, NEK11, RPS6KA5, SCG5, LGALS3BP, RGL1, VEZF1, FAM149A, RASGRP1, IDS, CTNND2, HLA-DRB5, TBC1D31, HLA-DRB1, SERPINB9P1, CEACAM7, KRT81, SAT1, VIPR1, DHCR24, LOC100287275, OR7E14P, FOXN3, CAPN2, LOC26010,
CDH11, KLK3, PALLD, MB, IQSEC1, CRIP2, FOXJ3, BIK, TPM1, NUDT4, ARRB1, FGFR3, PLEKHM1, EPHA4, RFTN1, ZC2HC1C, PIP, CXCL14, ORM1, MEGF11, RIN2, ASCL1, PAWR, HMGB3P30, AZGP1,
APBB2, OLFML2A, TUBA4B, LYPD1, CASK, COBL, GNMT, ZMYND10, RDX, SERHL2, PPM1E, TGFBR2, TP63, SFTPA2, NT5C2, OBSL1, ANXA1, EDN1, AOPEP, PDE4D, HSD17B11, ABCC4, CHD3, CREB3L2, ANXA2,
CCNA1, MUC1, ENTPD4, PPL, SYBU, BASP1, GALNT7, CLMN, DUSP10, KCND3, KLK10, CEMIP, CXADR, TPD52, WWC3, TFAP2A, COL5A1, MVP, MAD1L1, ALCAM, MPZL2, NME5, NBEA, PTGES, SVIL,
TGFBR3, IGFBP7, ABCC5, RBMS1, NKX3-1, PTPRE, TOX3, PLEKHA5, NET1, DND1, MYO1B, GSTA1, CRAT, ZMAT4, SEL1L, HBB, ETAA1, TSPAN1, PHACTR2, GAPVD1, ZBBX, GPR87, ECH1, GALNT1, NAAA,
SCMH1, TOP6BL, ABCG1, PALM2AKAP2, RND3, JPT2, PERP, KHNYN, FGF13, CCDC92, LRRC23, STC2, CORO1B, ID1, LXN, HLA-DRB4, ACKR3, TNFSF10, PIK3R3, FBXO9, DST, KRT7, MINK1, SHANK2, PARD3,
GSN-AS1, SLC12A2, ENC1, DTNB, EPAS1, ARAP2, DRC9, SORD, ZER1, AKAP13, LRP10, RET, DIAPH2, MIOS, KLF5, ZFP36L2, FAM13A, HACD2, SGK1, MIA3, TNFRSF21, DHTKD1, CFB, MBOAT2, NEBL,
EHF, OSBPL1A, NLRP3P1, SERPINA6, CACFD1, FOXO1, SASH1, HIPK2, CROT, ITGAV, BMP7, GNB5, AQP3, YIPF6, ITGB4, IQCE, SHROOM2, GALNT10, CNN2, SYNJ2, SLC38A10, LPCAT1, RGCC, ACOX3, OPN3,
HLA-DRB6, SH3GLB1, TSGA10, PPP3CA, LDLRAD4, MID1, S100P, SRI, DPY19L1, CFAP45, MTUS1, PSCA, NACC2, TRAF5, GAREM1, MAPK10, CERS4, GOLGB1, HEY1, SCGB2A1, GSTA4, PTPN13, NR2F2, CAV2, AHR,
REEP1, VPS54, GNA14, DNAAF11, LGALS8, KRT13, CHST1, CYB5R1, TMEM123, MALL, BCAM, DTX4, PRSS22, CCNO, TBC1D4, HTRA1, TBC1D16, CTNNBIP1, CTSV, PAM, CERK, UPK3B, CYFIP2, ARIH2, NUDT9,
NIBAN1, GAA, PTP4A2, DAB2, CAMK2B, GRB7, NREP, FLNA, SLC35C1, ZKSCAN1, KCNE4, NXN, PODXL, ELL2, MED23, TP53TG1, ARB2A, ARHGEF28, SMCO4, ACP6, FASN, WIPI1, AKR1C1, STK38, CCPG1,
HMGCS2, CSNK1A1, IL1R1, PKIG, PSME4, LRIG1, SGPL1, RAP1GAP, ACSL1, SDC1, FAM114A1, SH3BP4, SCNN1A, TSKU, CEACAM6, ITM2C, TMPRSS11E, EMP1, BMAL2, PP14571, DNAI7, GOLGA8A, ASPH, ANXA2P2, TFPI2,
PLXNB2, B4GALT1, IL13RA1, CUEDC1, IGHG1, PIAS3, MEIS1, FAM174B, PLCB4, KCNS3, ADIRF, B4GALT5, TESMIN, IER3, ERBB2, TPPP3, UCP2, LIMCH1, NAV2, CDH3, HOMER2, MTSS1, SHFL, UGT2B17, COPZ2,
TMPRSS4, VEGFB, OLFML3, FGFR2, CADPS2, BRINP2

Gene list: tamoxifen homo sapiens gpl3921 gse33366 chdir
Study: GSE33366
